Experiment: MAF OE MACROPHAGE HUMAN GSE98368 RNASEQ UP
Species: Homo sapiens
Database: ChEA3 benchmark signatures
Content: genes that go up after a single transcription factor is knocked out, knocked down or overexpressed (GEO study)

Genes (567):
TYROBP ANXA11 CAPZA1 TXNIP IL1RN TPM4 WNK1 MYL6 CLIP1 IGF2R SON LYN B3GNT2 CCL2 IFI35 HSPA1B CORO1C GPSM3 RHOG ACTR3 SP110 CXCR4 FCGRT DNAJA1 CDC42
TFE3 ZNFX1 IFIT5 IFNGR2 NUP62 SQSTM1 ARPC3 CLTC FLNA TUBA1C FCER1G ENO1 IFNGR1 TSPAN3 STIP1 IL1B HMOX1 ATP6AP1 IFI6 XPO6 MT-ND5 QKI SCARB2 SPTAN1 FAM107B
LRP10 CLTA CDKN1A MAP4 RAD23B PFN1 PLEC UBB TTYH3 GAB2 ARPC2 CAPZB HERC6 ATP1B1 YWHAZ DDX24 CCDC92 MX2 EMP1 ASH2L SYNGR2 C2 EIF3D POLR1G BAX
MSN C1QA OAS2 NFIL3 GNA13 PLAUR TNFRSF1B ITGA5 SMOC2 IRF9 UBA1 RPN1 GNAI3 NFE2L1 RAB1A HSPA1A PARG RAPGEF1 RHOA IL10RA PPP4R1 HLA-B PPP2CA HCLS1 ACTG1
GBP1 WBP1L MERTK ACADVL EHD4 ARHGEF11 HOOK1 TDP2 ACTN1 CREM ITSN1 MPEG1 CAP1 KIAA0930 GGA2 MAP7D1 GRN SF3B2 ANXA7 GNB1 IFI16 MMP19 AP2A2 ABI1 PLSCR1
ANXA4 NUCB1 TUBA1B CD99 RNF213 ADORA3 LY6E LILRB1 IFITM2 OAS3 ALDOA GPX1 DNAJB1 MTRNR2L12 TCN2 DRAM1 CEP170 RUFY3 HSPA5 MVP S1PR1 LAMP1 TOX4 NPPC BRD2
HTRA1 SERPINH1 TPM3 SEMA4A CTSD ARHGAP30 TLE4 FKBP15 HEXB OLFML2B ARHGDIA PCBP1 LGALS9 NAMPT MYL12A FCGR3A TMEM106A CD68 CTSZ NAGK SDC2 S100A10 EMILIN2 TLR2 IFI44L
RGL1 SGPL1 CALM1 AP2M1 SUSD6 FOSL2 DDX17 SECTM1 ICAM1 POLR2A PARP12 CTSC ANXA5 MX1 ATP13A3 NPC1 ABHD12 TNS3 CYP1B1 DDX5 CST3 PML HSP90AA1 PTTG1IP SDCBP
EIF4G2 UBE2L6 ACIN1 ZEB2 STAT6 ATP13A2 SIGLEC1 PLEKHM2 RSAD2 PLEKHO2 PCBP2 MYO9B EZR SIRPA RCAN1 MXD1 ATF5 PLAU RNASE1 CHD4 NCOA4 SLC2A3 TSPAN14 TADA2A SLC16A3
RNF19B LIMK2 N4BP1 CDV3 ZYX BST2 PLA2G7 HNRNPC USP1 RNASE3 FUCA1 PICALM H3-3B C3AR1 DHRS2 LGMN SLC11A1 VIM CFL1 BMP2K TPP1 MRFAP1 ARL4C YEATS2 IST1
TOR1B USP4 MS4A6A ADAP2 HPSE ATP6V1C1 SS18 HSP90AB1 EWSR1 PSMD11 NRBP1 PLD3 MYL12B P2RX4 ANXA2 IFIH1 IRF7 KDM2A CHMP1B PTPRC CHMP4B C5AR1 TLN1 RAD21 CYTH4
CTNNA1 TOM1 NECAP2 LGALS3BP HLA-A PRKAR1A TMEM176B ZFAND3 MYH9 CXCL8 QSOX1 CD276 OS9 LGALS1 STAT2 IGFBP4 VSIG4 SLC3A2 GBA1 FOLR2 IFIT1 CTSB METRNL NUCLEOLIN DNMT1
TMEM50A TNFRSF1A DNM2 LAPTM4A S100A11 ACSL1 TUBA1A CMKLR1 SLC15A3 HELZ2 ATP6V0E1 PGD IFIT2 SLC40A1 STAT1 IFI30 NCSTN TNFSF10 SNX1 PPP6R1 CD209 SAMD9L CTNNB1 STOM BTG1
CCL4 HCK HNRNPK HLA-E PLTP MCL1 GLG1 MSR1 LCP2 SAMSN1 NUMA1 PTPRJ IFITM3 SOD2 CXCL16 TRAFD1 DAB2 FMNL1 CREBBP TPD52L2 IVNS1ABP MARCKS ADPGK NISCH SLC38A7
NIBAN2 WASHC2A IL4I1 ATP5F1B TIMP1 PDPN ARHGAP25 VCP NT5C3A CYTH1 UNC93B1 SRC GTPBP2 NINJ1 RHBDF2 PILRA ZFAND5 IL6ST RAB7A CD14 SPI1 TMSB10 ARAP1 PTPN6 ATP6V1B2
UBQLN1 CLIC1 IER3 ADD1 PARP14 RGS2 CSF1R RIGI RAPGEF2 LAPTM5 SLC7A7 DTX3L HS3ST1 YWHAE FTH1 NFE2L2 SRGN GOLGA4 SERPINB2 THBS1 ACTB PARP9 LPAR6 TMEM123 MAEA
KLF6 UBE2D3 AFF1 SLC6A4 HDLBP SLC36A1 SPATS2L PARP4 RRBP1 ELL2 FCGBP MT-CO2 CD59 GLMP SHISA5 ETS2 RTCB ITM2B CD163 TRIP12 CELF1 DHX58 PLEKHO1 MMP14 EPB41L3
DOCK10 RAB5C KPNA2 GALM SURF4 NADK MOGAT1 HNRNPA2B1 PLIN2 HSPA8 FLOT1 ARF6 IFITM1 ACE ELOF1 ARHGEF2 CYRIB FTL SEC61A1 ACP2 YWHAH ZBTB7B IFI27 MOB3A CD81
ECM1 PIK3R5 IFIT3 MT-CO1 FGL2 PSMD2 SERF2 PANX1 GRB2 TRIM22 EEF1A1 MYD88 NPLOC4 FURIN CAPG USP18 ARF1 C1QC XAF1 MRPL36 CD44 NFKBIA FPR3 NAPSA CASP4
RCBTB2 UBR4 CORO1A SDHA NBL1 AP1B1 TUBB2A ID3 PKM PRRC2C GSPT1 PTPN12 SAMD9 TRPC4AP PARP10 CREG1 CDC50A NEU1 HLA-C CD300E DDIT4 MAF TMEM127 CCR1 SRGAP3
LRRC4 UBC CTSL FERMT3 ATP6V1E1 FKBP5 MTSS1 RNF135 CCL3 ABR CNDP2 CALR ANXA1 TMBIM1 DBNL SRRM2 SEC24D GIMAP6 B4GALT1 THEMIS2 H1-0 CITED2 CD86 NECTIN2 GAPDH
FCGR2A ELMO2 TYMP GAA ENG MTRNR2L8 STK10 G3BP2 SCAMP2 LILRB2 LHFPL2 STAT3 GRINA MFSD1 DOCK8 APLP2 SEC14L1 GNAI2 CCL8 PFKFB3 AKAP13 ADAR OAS1 ISG15 HLA-F
GLUL PTPRA B2M OASL LAP3 PRRC2A WIPF1 WDR1 SNX2 GNAS PPP1R18 SIPA1L2 LILRB4 EPSTI1 SP100 DMXL2 CTNND1
